Gene list: Genes Down-Regulated In Oligodendrocytes Of HD Patients Vs Control PMID32681824
Species: Homo sapiens
Database: Enrichr library HDSigDB Human 2021
Study: PMID:32681824
Set type: gene signatures collected for Huntington's disease research
Resource: https://www.hdinhd.org/

Genes (311):
ABCG1, ABHD2, ACTB, ACTG1, ADAMTS14, ADD1, ADGRL3, AGPAT4, ANAPC5, ANK2, ANK3, ANKUB1, ANO4, APLP1, APOD, APOE, APOO, APP, ARGLU1, ARL6IP5, ARPP21, ASPA, ASTN2, ATP1B1, ATP2B1,
AUTS2, B2M, BAIAP2L2, BCAS1, BCAT1, BCL2L14, BIN1, CA2, CADM2, CALM1, CARNS1, CBR1, CD46, CD81, CD82, CD9, CDH12, CDH13, CERCAM, CHD7, CHD9, CIRBP, CKB, CLASP2, CLDND1,
CLIC4, CMTM5, CNDP1, CNP, COBL, COL4A5, COL9A2, COL9A3, CREB5, CRYAB, CSRP1, CST3, CTNNA2, CTNND2, CYP7B1, DDX24, DDX5, DENND5A, DGKB, DISC1, DSCAML1, DUSP16, DYNLL1, EEF1A1, EEF1A1P5,
EID1, EIF1, EMC10, ENDOD1, ENO4, EPN2, ERBB3, ERBB4, ERMN, EXOC6B, FAM13C, FCHSD2, FEZ1, FGFR2, FIS1, FNBP1, FOLH1, FOLH1B, FRMD4B, FTH1, FTL, GALNT13, GAPDH, GAS7, GATAD1,
GLDN, GLUL, GNAS, GPM6B, GPR37, GRAMD2B, GREB1L, GREM1, GRIA2, GSN, HAPLN2, HECW2, HEPACAM, HHIP, HIP1R, HMGN1, HNRNPA2B1, HNRNPDL, HS3ST5, HSPA2, HSPA5, IFIT3, ITFG1, ITM2A, ITM2B,
JAM3, JMJD1C, KAZN, KCNH8, KCNIP4, KCNJ10, KLHL4, KLK6, LAMP1, LANCL1, LDB3, LDLRAD4, LIMA1, LPAR1, LPGAT1, LRIG1, LRP4, LRP6, LRRC4C, LRRFIP2, LRRTM3, LRRTM4, LSAMP, LTBP1, MACROD2,
MAG, MAL, MAML2, MAN2A2, MARCKSL1, MBP, MCAM, MCF2L, MFF, MOG, MPHOSPH8, MTDH, MTMR7, MYO5A, MYRF, NAALADL2, NAPEPLD, NCKAP5, NECAB1, NENF, NKX6-2, NLGN1, NPC1, NRDC, NRXN3,
NSD3, NTM, OLIG1, OMG, OPALIN, OSTF1, PCP4, PDCD7, PDE10A, PDE4B, PDE5A, PDE8A, PEBP1, PHACTR1, PHLDB1, PIGC, PIGH, PIK3C2B, PLEKHB1, PLEKHG3, PLEKHH1, PLLP, PLP1, PLPP2, PLPPR1,
PMP22, PNN, POLR2F, PPFIA2, PPP1R14A, PPP2R2B, PPP2R3A, PRKCQ, PRMT2, PSAP, PSD3, PTK2, PTMA, PTN, PTPDC1, PTPRJ, RAB11A, RAP1GDS1, RASA1, RBPJ, RETREG1, RGCC, RHOU, RIMS2, RNASE1,
RNF130, RNH1, ROBO2, ROR1, RPL11, RPL13, RPL14, RPL15, RPL19, RPL29, RPL30, RPL32, RPLP1, RPS15, RPS19, RPS23, RPS4X, RPS9, RSRP1, S100B, SCARB2, SCD, SECISBP2L, SELENOP, SELENOW,
SEMA3B, SEMA4D, SEMA6D, SERF2, SERINC1, SERINC5, SIK3, SIPA1L1, SLAIN1, SLC12A2, SLC31A2, SLC48A1, SLC7A14, SLCO3A1, SLIT2, SNRNP70, SON, SPACDR, SPATA22, SPINT2, SREBF1, SRP14, SRSF5, SRSF7, ST3GAL5,
ST3GAL6, STRN, SUMF1, SVEP1, SYT11, TAF1D, TF, TIAM1, TJP1, TMEM125, TMEM144, TMEM235, TMEM63A, TMSB4X, TP53TG5, TPT1, TPT1P8, TRIM13, TRIM2, TRIM9, TTLL7, TUBA1A, TUBB4A, TULP4, TUT4,
UBB, UBC, UNC5B, VWA1, WSB1, YWHAQ, ZEB2, ZFYVE16, ZKSCAN1, ZNF536, ZNF607
